Differentially Expressed Genes In Corrected NPCs Vs HD NPCs GSE93767
Mus musculus, Enrichr library HDSigDB Mouse 2021

Study: GSE93767
Set type: gene signatures collected for Huntington's disease research
Resource: https://www.hdinhd.org/

Genes (27):
Adgrb3, Alx1, Ap5b1, Apoe, Begain, Cfap36, Chchd2, Csnk1a1, Ctsf, Gabra5, Il17rd, Insyn2a, Jrk, Lgr6, Ly6e, Ly6h, Nek11, Nop2, Nwd2, P4htm, Rec8, Rptn, Slitrk2, Slitrk4, Them6,
Tspyl5, Vps13d
